Set: LJP009 HCC515 24H-ON-01910-1.11
Species: Homo sapiens
Database: Enrichr library LINCS L1000 Chem Pert
Set type: genes differentially expressed after treatment with a drug or compound
Resource: https://clue.io/

Up-regulated or higher (29):
- PHLDA2 (pleckstrin homology like domain family A member 2)
- HOXB7 (homeobox B7)
- ISOC1 (isochorismatase domain containing 1)
- TPM2 (tropomyosin 2)
- STK26 (serine/threonine kinase 26)
- CXCL9 (C-X-C motif chemokine ligand 9)
- DKK1 (dickkopf Wnt signaling pathway inhibitor 1)
- SORBS1 (sorbin and SH3 domain containing 1)
- RGS1 (regulator of G protein signaling 1)
- SCD (stearoyl-CoA desaturase)
- TENT5A (terminal nucleotidyltransferase 5A)
- KIF14 (kinesin family member 14)
- SLC27A2 (solute carrier family 27 member 2)
- MALL (mal, T cell differentiation protein like)
- DMD (dystrophin)
- TPM1 (tropomyosin 1)
- KRT5 (keratin 5)
- PCP4 (Purkinje cell protein 4)
- CCL5 (C-C motif chemokine ligand 5)
- CCNB2 (cyclin B2)
- TMEM158 (transmembrane protein 158)
- FOSL1 (FOS like 1, AP-1 transcription factor subunit)
- MYH11 (myosin heavy chain 11)
- KIF20A (kinesin family member 20A)
- PLK1 (polo like kinase 1)
- H2BC8 (H2B clustered histone 8)
- AUTS2 (activator of transcription and developmental regulator AUTS2)
- ACTG2 (actin gamma 2, smooth muscle)
- AURKA (aurora kinase A)

Down-regulated or lower (33):
- SLC38A1 (solute carrier family 38 member 1)
- XIST (X inactive specific transcript)
- MUC5B (mucin 5B, oligomeric mucus/gel-forming)
- ATP1B1 (ATPase Na+/K+ transporting subunit beta 1)
- PLAT (plasminogen activator, tissue type)
- GSTA4 (glutathione S-transferase alpha 4)
- TNFRSF21 (TNF receptor superfamily member 21)
- ZNF274 (zinc finger protein 274)
- MXI1 (MAX interactor 1, dimerization protein)
- SLC16A7 (solute carrier family 16 member 7)
- DNMT3A (DNA methyltransferase 3 alpha)
- SRGN (serglycin)
- LDB2 (LIM domain binding 2)
- DEFB1 (defensin beta 1)
- MAGED1 (MAGE family member D1)
- C3 (complement C3)
- VCAN (versican)
- FLRT2 (fibronectin leucine rich transmembrane protein 2)
- CXCL5 (C-X-C motif chemokine ligand 5)
- SCNN1A (sodium channel epithelial 1 subunit alpha)
- DLK1 (delta like non-canonical Notch ligand 1)
- PPIF (peptidylprolyl isomerase F)
- CLDN10 (claudin 10)
- CDH11 (cadherin 11)
- MEF2C (myocyte enhancer factor 2C)
- MUC16 (mucin 16, cell surface associated)
- ALB (albumin)
- MYC (MYC proto-oncogene, bHLH transcription factor)
- PCBP2 (poly(rC) binding protein 2)
- ARL6IP5 (ARF like GTPase 6 interacting protein 5)
- ZNF331 (zinc finger protein 331)
- FBXO21 (F-box protein 21)
- AKR1C3 (aldo-keto reductase family 1 member C3)
